Set: Ripasudil
Species: Homo sapiens
Database: Enrichr library Proteomics Drug Atlas 2023
Set type: proteins whose abundance changes after treatment with a compound
Resource: https://www.nature.com/articles/s41587-022-01539-0

Up-regulated or higher (148):
- AMOT (angiomotin)
- CNTNAP3 (contactin associated protein family member 3)
- NAA38 (N-alpha-acetyltransferase 38, NatC auxiliary subunit)
- ZSCAN26 (zinc finger and SCAN domain containing 26)
- GMCL2 (germ cell-less 2, spermatogenesis associated)
- BCL6 (BCL6 transcription repressor)
- ADAM19 (ADAM metallopeptidase domain 19)
- MDM2 (MDM2 proto-oncogene)
- RNF141 (ring finger protein 141)
- RAD51D (RAD51 paralog D)
- ADGRL1 (adhesion G protein-coupled receptor L1)
- JCAD (junctional cadherin 5 associated)
- ZNF564 (zinc finger protein 564)
- LIX1L (limb and CNS expressed 1 like)
- GNB5 (G protein subunit beta 5)
- GATD1 (glutamine amidotransferase class 1 domain containing 1)
- METAP2 (methionyl aminopeptidase 2)
- TOR1AIP2 (torsin 1A interacting protein 2)
- CCNDBP1 (cyclin D1 binding protein 1)
- FAM117B (family with sequence similarity 117 member B)
- NFU1 (NFU1 iron-sulfur cluster scaffold)
- LIME1 (Lck interacting transmembrane adaptor 1)
- EHF (ETS homologous factor)
- TTC12 (tetratricopeptide repeat domain 12)
- ODF2L (outer dense fiber of sperm tails 2 like)
- KLHL23 (kelch like family member 23)
- SULF2 (sulfatase 2)
- RBL2 (RB transcriptional corepressor like 2)
- MPV17 (mitochondrial inner membrane protein MPV17)
- TP53 (tumor protein p53)
- ZFHX4 (zinc finger homeobox 4)
- CYP1A1 (cytochrome P450 family 1 subfamily A member 1)
- CMC4 (C-X9-C motif containing 4)
- SESTD1 (SEC14 and spectrin domain containing 1)
- PIGA (phosphatidylinositol glycan anchor biosynthesis class A)
- NDUFA3 (NADH:ubiquinone oxidoreductase subunit A3)
- ZNF440 (zinc finger protein 440)
- ROCK1 (Rho associated coiled-coil containing protein kinase 1)
- ARHGEF39 (Rho guanine nucleotide exchange factor 39)
- AZGP1 (alpha-2-glycoprotein 1, zinc-binding)
- AXIN2 (axin 2)
- ZSCAN31 (zinc finger and SCAN domain containing 31)
- KDM8 (lysine demethylase 8 (putative))
- ABITRAM (actin binding transcription modulator)
- INPP5E (inositol polyphosphate-5-phosphatase E)
- CDKN1A (cyclin dependent kinase inhibitor 1A)
- METRN (meteorin, glial cell differentiation regulator)
- COMMD6 (COMM domain containing 6)
- EIF5A2 (eukaryotic translation initiation factor 5A2)
- LANCL3 (LanC like family member 3)
- DNAH6 (dynein axonemal heavy chain 6)
- VCAN (versican)
- SMTN (smoothelin)
- SLC16A6 (solute carrier family 16 member 6)
- GSKIP (GSK3B interacting protein)
- ALPK3 (alpha kinase 3)
- BRMS1L (BRMS1 like transcriptional repressor)
- TET2 (tet methylcytosine dioxygenase 2)
- RFLNB (refilin B)
- ALKBH7 (alkB homolog 7, RNA demethylase)
- VMA12 (vacuolar ATPase assembly factor VMA12)
- NR1D1 (nuclear receptor subfamily 1 group D member 1)
- ARL16 (ARF like GTPase 16)
- ERBB3 (erb-b2 receptor tyrosine kinase 3)
- UHMK1 (U2AF homology motif kinase 1)
- MAP3K1 (mitogen-activated protein kinase kinase kinase 1)
- PTPRF (protein tyrosine phosphatase receptor type F)
- ASB1 (ankyrin repeat and SOCS box containing 1)
- FAM135B (family with sequence similarity 135 member B)
- ZNF672 (zinc finger protein 672)
- NRIP1 (nuclear receptor interacting protein 1)
- RFXAP (regulatory factor X associated protein)
- IFIH1 (interferon induced with helicase C domain 1)
- SNX10 (sorting nexin 10)
- PHF1 (PHD finger protein 1)
- SENP7 (SUMO specific peptidase 7)
- TEX9 (testis expressed 9)
- DEDD (death effector domain containing)
- PKN3 (protein kinase N3)
- ZER1 (zyg-11 related cell cycle regulator)
- VSNL1 (visinin like 1)
- GKAP1 (G kinase anchoring protein 1)
- PRR36 (proline rich 36)
- ZNHIT3 (zinc finger HIT-type containing 3)
- PDCD4 (programmed cell death 4)
- ARID5B (AT-rich interaction domain 5B)
- FCHO1 (FCH and mu domain containing endocytic adaptor 1)
- NR4A2 (nuclear receptor subfamily 4 group A member 2)
- RUNX2 (RUNX family transcription factor 2)
- CALD1 (caldesmon 1)
- NAV2 (neuron navigator 2)
- CAMK4 (calcium/calmodulin dependent protein kinase IV)
- RANBP17 (RAN binding protein 17)
- CDC25A (cell division cycle 25A)
- AASDH (aminoadipate-semialdehyde dehydrogenase)
- GATA2 (GATA binding protein 2)
- STAB1 (stabilin 1)
- ZNF320 (zinc finger protein 320)
- DEPDC1 (DEP domain containing 1)
- TMEM94 (transmembrane protein 94)
- DENND5B (DENN domain containing 5B)
- SEMA6B (semaphorin 6B)
- FCHSD2 (FCH and double SH3 domains 2)
- DOCK11 (dedicator of cytokinesis 11)
- MAGEA2 (MAGE family member A2)
- ZC3H14 (zinc finger CCCH-type containing 14)
- LMO4 (LIM domain only 4)
- MYL9 (myosin light chain 9)
- H3C1 (H3 clustered histone 1)
- PTPRD (protein tyrosine phosphatase receptor type D)
- WDR54 (WD repeat domain 54)
- RPS26 (ribosomal protein S26)
- MAP3K5 (mitogen-activated protein kinase kinase kinase 5)
- ZNF729 (zinc finger protein 729)
- MCOLN2 (mucolipin TRP cation channel 2)
- AP5S1 (adaptor related protein complex 5 subunit sigma 1)
- BAZ2B (bromodomain adjacent to zinc finger domain 2B)
- VHL (von Hippel-Lindau tumor suppressor)
- ABHD11 (abhydrolase domain containing 11)
- NUP62 (nucleoporin 62)
- FOXC1 (forkhead box C1)
- ZNF275 (zinc finger protein 275)
- ACTL8 (actin like 8)
- TGFB1I1 (transforming growth factor beta 1 induced transcript 1)
- RNF126 (ring finger protein 126)
- HPS1 (HPS1 biogenesis of lysosomal organelles complex 3 subunit 1)
- TEN1 (TEN1 subunit of CST complex)
- CCDC14 (coiled-coil domain containing 14)
- LINS1 (lines homolog 1)
- PTPRS (protein tyrosine phosphatase receptor type S)
- PFKFB1 (6-phosphofructo-2-kinase/fructose-2,6-biphosphatase 1)
- UBE2A (ubiquitin conjugating enzyme E2 A)
- RNPEPL1 (arginyl aminopeptidase like 1)
- MAP3K6 (mitogen-activated protein kinase kinase kinase 6)
- CPEB2 (cytoplasmic polyadenylation element binding protein 2)
- PRSS12 (serine protease 12)
- PSRC1 (proline and serine rich coiled-coil 1)
- TIAM1 (TIAM Rac1 associated GEF 1)
- MFSD6 (major facilitator superfamily domain containing 6)
- FAM111A (FAM111 trypsin like peptidase A)
- PROS1 (protein S)
- DUSP6 (dual specificity phosphatase 6)
- ZNF496 (zinc finger protein 496)
- TESK1 (testis associated actin remodelling kinase 1)
- PIP (prolactin induced protein)
- PARP16 (poly(ADP-ribose) polymerase family member 16)
- PDE7A (phosphodiesterase 7A)
- MORC4 (MORC family CW-type zinc finger 4)

Down-regulated or lower (145):
MAFF, SDC4, FLII, MBP, KPNA5, SHANK2, CLN8, PLEKHA3, SLC29A1, COA4, ARPP19, LDLR, WDR5B, MISP, COL1A1, ZSCAN25, OBSL1, AXL, TIMM10B, SERPINE1, ANO8, SLC23A2, SDR39U1, MSMO1, PTBP1,
LENG9, ANGPTL4, PLD6, CCNE1, RHOF, CRIM1, SLC7A11, KMT2C, MPRIP, MT2A, CCN1, MOSPD1, PDLIM2, ABCB4, CLIC3, SFT2D3, DKK1, SYDE1, PTRHD1, ZBTB49, MICB, CCDC73, RIPK4, JUND, FMNL1,
ZNF8, CCN2, EPHA2, TRIB3, JUN, SLC35A3, DCBLD1, HEXA, TMEM40, CNN3, ADIRF, CYP51A1, CHST3, TNFRSF12A, TACSTD2, PIP5K1A, CPA4, ARHGAP22, SLC7A5, MAST1, RHBDF1, TM7SF3, RETREG3, SLC38A2, PHLDA2,
MYOM3, SPRED2, SUPT3H, SLC2A3, GPATCH3, TRIM9, SH3RF2, HSPA12B, BAIAP2, ZNF775, FOSL1, TIMP2, FOSL2, PPP1R11, GREB1, IRS2, MBNL2, GGACT, PROSER2, SPHK2, F13A1, FGB, TIGD5, MEST, VSIR,
CGRRF1, PAWR, FN1, SPAG17, SEMA7A, RNASE4, F3, MAFG, FAM219A, HRH1, SAPCD2, STC2, NRP1, LAMB3, AMOTL2, DAAM1, FHL2, SNAP91, MT1E, BHLHA15, PLEKHA4, ORMDL1, PSEN2, COA6, SYN1,
COQ4, CSRP2, TIMP1, PDZD11, PRKCH, BCAR3, TMEM185B, ZDHHC12, HMGCS1, SERPINB8, TUFT1, CRYBG2, EYS, TM2D3, ZNF776, TRIM16, INHBA, TNFRSF10B, FUNDC2, ZBTB4
